MBD5 (DataSet_03_295)
Homo sapiens, KnockTF

Method: differential expression after knockdown or knockout of a transcription factor or cofactor; direction is not given

Most changed genes, in the source's order (500):
GDF15 BIRC3 FAS CDKN1A S100A16 ITGA2 C3 SESN1 STMN3 RAB8B SERPINI1 SLC27A6 SPINK1 PRICKLE1 ELK3 ZDHHC16 PPP2R2B IL6ST GANAB GADD45A MYLK3 SERPINE2 CHST11 ANXA6 PTBP2
CDKL1 P2RY6 ABCG1 ZW10 CASP1 ANPEP FGD6 CTSS IGFBP1 CPA4 RGS17 ANO2 EBI3 PSMB9 EDNRA GPRC5A XYLT1 PTAR1 CPM OLR1 SPINK13 ZNF721 CHST14 TNNC1 ABCC3
DUSP5 QKI PHACTR2 IER3 XAGE2 TESC LACTB ABCA13 PI3 STXBP6 ABCA1 ETV5 ACTA2 ZMAT3 UNC13A B4GALT1 NFKBIE EPPK1 NT5E ABCC2 ZNF227 TCF3 TPBG ELOVL6 ARHGAP32
ITGA6 LTBP1 YOD1 GPRC5C FNBP1 NCKAP5 PDE7B TBC1D2 LAMB2 PAPSS2 GK5 CCNG1 NFATC2 GSN BTG2 MPP7 KLF17 CCNJ NFKB2 ARHGAP21 HSDL2 PRDX4 ZNF714 DDB2 TPM4
MSRB3 PLCXD2 HHIPL2 UBP1 ARHGAP28 ZNF664 IGFBP6 ANKRD42 DEPDC7 LPL G3BP2 FKBP7 HBB CAV1 USP26 OR56B1 SULF2 LPP ZNF17 RGS19 EMP2 COL7A1 RDH10 INSL4 DTX3L
ZSCAN29 TPRG1L PRKAA2 ZNF563 SPATA24 FCHO2 EDIL3 TBC1D19 TBC1D4 LIF FOXN3 VOPP1 GCLC STX2 ITGA3 TOP2B SERPINE1 SNORA12 MARCKS CASP4 NEXN RBP4 MED11 EPB41L5 DLK2
SLC16A6 NOLC1 TGFBR1 MNX1 NT5DC2 ZBTB44 MITD1 FADS3 PTGS2 HAS2 CNTNAP1 TNFSF9 TNNT1 ZFP36 OLAH SEMA4B GCHFR MMP24 CADM1 GCH1 ZNF184 ADAM15 ALPI TBC1D8 HES6
UBE2W SUV39H2 NMU ARRDC4 UBL3 FABP3 NPR3 ADAMTS1 RCN3 RNF38 DNAJC6 SKAP2 GAD1 TET2 EML6 ATP6V0A4 PHF10 CREB3L2 PHLDA3 ZNF765 GIP UBE3A SAA1 TLK2 PALM2AKAP2
TAP1 INTS2 TSPAN13 CSPG5 IFT27 FAT2 PARP12 SHISA3 MGAT4A CENPA DUSP16 C2orf76 CDKN1C VPS13C PHF3 CYP1A1 THBS1 IGFBP3 TDRD7 PARD6B ZNF232 NPR1 SCML1 GLUD1 AGRN
ITPR2 MYPN MMD SMARCA1 H2BC5 RP2 TMEM116 PCDHB14 B3GNT5 FHL2 ERLIN1 LONP2 ANKRA2 KLHL13 CD44 EEIG2 ACTC1 DUSP4 SPRED2 SLC67A1 ETAA1 AKR1C1 PON2 ADCY9 POLR2D
VEPH1 PCNX3 PGD SLC7A3 EMID1 FDXR TNFRSF21 OSMR WDR64 RBMS3 HSP90AA1 JAZF1 EPHA2 SDC2 OR51M1 ST3GAL4 TNFRSF10B C3AR1 GNAI1 PEG10 PIP5K1B ALDH3A2 HOXA5 NFKBIA CCND1
CTTN SETDB2 LOX NLK HRNR H2BC11 TMEM117 ID1 MREG MCL1 SIAH2 TDP2 C12orf76 FBXO43 SLC12A7 LRFN5 STX12 PSMB8 SRRM5 PALS1 PPIP5K2 ERCC6L ZNF618 ADM KRT80
BIRC5 SLC22A4 WBP4 BCAT1 ZNF766 CYP4F3 GCNT4 C1RL SNX16 MYL12A CASP7 TMEM158 TNFRSF10D CREBL2 G6PD MAGEL2 GXYLT2 ZNF616 ZNF254 AEN ITPR1 SIX3 ICMT CDK16 CD24
ZNF256 AHSA1 KDM2B TUFT1 LRP4 ANXA7 TEAD4 TCIRG1 ARHGEF9 SERPINI2 CTSZ DMD VPREB1 MYH4 SLFN5 ARHGAP18 HRCT1 ZXDB CYP27C1 PRR15 LRIG1 CD58 ARL6IP6 RAB10 SF3B2
OPN3 KCNK3 IDH1 ADRA2C EPB41L4A DNASE2B MEGF10 SLCO4A1 IER5 PCDHGC5 ARHGAP19 AMPD1 FSHR E2F8 CTDSPL2 B4GALT4 FAH CHRM3 OR2H1 ALPK2 B4GALT6 STAT1 IDI1 UTS2 AGPAT5
GTF3A DNAH5 GRB14 C19orf73 LPCAT1 SOCS2 IKZF2 BFAR STRADB SERPINA11 SLC38A6 SBF1 DCBLD2 PSME2 ZDHHC24 ANAPC10 PHLDA2 ITPR3 FNDC3A TPRA1 PCDHGB4 HS6ST3 ZNF425 FUT4 RALGDS
KIF1C SCN10A IGSF3 PXMP2 TRIM47 TMEM60 FABP5 HSP90AA4P CSNK1G3 FGF19 CENPF IFNE PLAUR KIF26B ZNF804A RNF24 RAB23 BMP4 SLC25A45 HOATZ SLC25A37 CCDC32 ZNF503 RPGRIP1L CLDN4
ENO2 KAZALD1 TBC1D7 PIP4K2C SV2B ATXN10 NPHP3 PYDC1 IFITM1 OR10AG1 NUDT16L2P HARS1 OR8J1 BCRP3 SLIRP-OT1 MAP2K3 TMOD1 LELP1 RIN2 IRS1 RHOC EMP1 ZCWPW2 KLKB1 C21orf91
HDAC1 ERRFI1 FKBP14 FZD9 HOXA10 OSTN TDRD12 WIPF1 CSRP2 PKP4 ZNF519 PDK4 VSIG8 RNF217 RIOK3 SLC26A11 TOMM22 SUPT3H C5 FEM1A CDK5R1 DRAM2 HLA-E SERINC3 TNRC6A
SNX17 RNF141 RGS20 TTC3 LRRN3 RPS27L CRMP1 CSTPP1 TRIM31 PLEKHA2 JMY GMNN PI4K2A EPHX4 AMPD2 USP51 ZNF761 ALDH2 DUSP29 STAMBPL1 UTP14A LY6E DNAJB9 FOXO1 MXD4
